Set: Doxycycline (monohydrate)_HOP62
Species: Homo sapiens
Database: Harmonizome dataset Tahoe Therapeutics Tahoe 100M Perturbation Atlas
Description: Doxycycline (monohydrate) perturbation in HOP62 cell line (Tahoe Therapeutics)
Set type: drug perturbation
Association: gene-drug perturbation associations by differential expression of gene following drug perturbation
Measurement: gene expression by RNA-seq

Increased expression (100):
GBE1 FAM13A KCNMA1 JARID2 TRIO HSP90AA1 MAP4K4 PTK2 ZNF292 FNDC3B SERPINE1 MT2A DTNA UBA6 ASPH UACA PLAUR RNF145 COL6A1 MYO10 ENO1 PGK1 RUNX1 NUP58 KHDRBS3
RBPJ CALM1 ERO1A ANKRD11 MSN ELL2 PSMD14 USP3 PPFIBP1 KTN1 ATP13A3 NPM1 HSP90AB1 PKM NGLY1 SDK1 TMSB10 BCAT1 CENPF GRB10 SPTBN1 AGAP1 MYO1B SPARC NAV2
KMT2E SPOCK1 PTPN14 PTPN12 HNRNPA1 MACF1 VEGFA DYRK1A VAPA SP3 HPCAL1 DIAPH2 NALF1 UBR5 DDIT4 ZNF148 SPAG9 TFG AKT3 SLC2A3 ZFAND3 FOXJ3 FAM162A HNRNPDL APBB2
RPS6 NUCKS1 EGLN1 ADAM9 TOP2A MEF2A LIMS1 NCKAP1 HELZ PITPNC1 INSIG2 AXL QKI CLEC1B PCBP2 TOP2B BNIP3 DHX15 NBAS XPO1 TPM3 ADAM17 HERC3 CTNNA1 ARRDC3

Decreased expression (100):
GAPDH, FN1, CD44, HMGA2, VCL, HSP90B1, LOX, HSPA5, AHNAK, EXT1, CANX, EGR1, ABL2, ANKRD28, OSMR, CCND1, HDLBP, SEC31A, ACTG1, ITGA3, TNNC1, LOC112694756, GOLGB1, IGFBP3, RRBP1,
CRIM1, DUSP6, PABPC1, NECTIN2, BPTF, GNB1, KPNA4, EGFR, NABP1, HERC4, CXCL8, FBXL2, BASP1, SMURF2, CAVIN1, PDLIM5, IER3, EIF1, RAI14, PALLD, ATP2B1, LOXL2, TMEM263, CALU, MORF4L2,
P4HA2, ANXA2, MYL12A, ARF1, STC1, BICD1, SPRED2, ZBTB38, IQGAP1, RABGEF1, DDX5, RAD21, ENPP1, NLK, GFPT2, ACTN4, COL4A2, SLC38A2, RND3, COPB1, CD55, CLIC4, LMAN1, SLC6A6, FNIP1,
HM13, FSTL1, PCBP3, UBC, PDIA3, AKAP9, MAPK8, FOSB, BRIP1, PPP1R10, TTC3, NFE2L2, S100A10, POLR2A, F2RL1, TBCA, RAP1B, TBX3, TM4SF1, ACTN1, ANKUB1, PALM2AKAP2, GLG1, NF1, SENP5
